# BE-36-XE09_1uM

Organism: Homo sapiens
Source: Harmonizome dataset NIBR DRUG-seq U2OS MoA Box Gene Expression Profiles
Set type: drug perturbation
Association: gene-drug perturbation associations by differential expression of gene following drug perturbation
Measurement: gene expression by RNA-seq

Dose=1uM, 7-benzyl-5-morpholino-6,7,8,9-tetrahydro-3H-pyrazolo[3,4-c][2,7]naphthyridin-1-amine (Novartis, 3288900)

Increased expression (38):
GAPDH, PFN1, TUBB, GRINA, PPDPF, TRIM56, ADRM1, RHOG, LMNA, PKIG, CDC20, IDH3G, CHODL, PEF1, PTPRA, MAPK12, PAFAH1B3, PTMS, TBCB, HMGXB4, RPS15, KIF22, PRAF2, SMARCC2, BAG6,
NSMCE1, LAS1L, COPZ1, SCAF1, KRT17, NAXE, POLR2I, AURKB, RPP21, TINAGL1, ODF2, HSD17B10, NDUFV3

Decreased expression (112):
- RPS12 (ribosomal protein S12)
- RPS17 (ribosomal protein S17)
- HBP1 (HMG-box transcription factor 1)
- SAC3D1 (SAC3 domain containing 1)
- SLTM (SAFB like transcription modulator)
- PNO1 (partner of NOB1 homolog)
- COX7A2 (cytochrome c oxidase subunit 7A2)
- TP53RK (TP53 regulating kinase)
- ATP6AP1 (ATPase H+ transporting accessory protein 1)
- VMA21 (vacuolar ATPase assembly factor VMA21)
- THAP8 (THAP domain containing 8)
- PGM1 (phosphoglucomutase 1)
- TUBB6 (tubulin beta 6 class V)
- COMMD6 (COMM domain containing 6)
- BAG3 (BAG cochaperone 3)
- GLO1 (glyoxalase I)
- MMS19 (MMS19 cytosolic iron-sulfur assembly component)
- RPL30 (ribosomal protein L30)
- WRNIP1 (WRN helicase interacting protein 1)
- NME1-NME2 (NME1-NME2 readthrough)
- RPL14 (ribosomal protein L14)
- ZNF74 (zinc finger protein 74)
- RPL11 (ribosomal protein L11)
- RPL13A (ribosomal protein L13a)
- NAA20 (N-alpha-acetyltransferase 20, NatB catalytic subunit)
- COA4 (cytochrome c oxidase assembly factor 4 homolog)
- GLRX (glutaredoxin)
- PLIN4 (perilipin 4)
- SLIRP (SRA stem-loop interacting RNA binding protein)
- CALM2 (calmodulin 2)
- RPS23 (ribosomal protein S23)
- UBE2E3 (ubiquitin conjugating enzyme E2 E3)
- MED11 (mediator complex subunit 11)
- CCDC47 (coiled-coil domain containing 47)
- NIPA1 (NIPA magnesium transporter 1)
- COQ5 (coenzyme Q5, methyltransferase)
- NPIPB5 (nuclear pore complex interacting protein family member B5)
- NDUFB9 (NADH:ubiquinone oxidoreductase subunit B9)
- RPL19 (ribosomal protein L19)
- MN1 (MN1 proto-oncogene, transcriptional regulator)
- COX7C (cytochrome c oxidase subunit 7C)
- SUCO (SUN domain containing ossification factor)
- RPL27A (ribosomal protein L27a)
- RCN1 (reticulocalbin 1)
- ACTG1 (actin gamma 1)
- SLC25A5 (solute carrier family 25 member 5)
- NFKBIA (NFKB inhibitor alpha)
- JPT1 (Jupiter microtubule associated homolog 1)
- THAP3 (THAP domain containing 3)
- RPLP1 (ribosomal protein lateral stalk subunit P1)
- EIF3M (eukaryotic translation initiation factor 3 subunit M)
- RPL18 (ribosomal protein L18)
- YY1 (YY1 transcription factor)
- TPM1 (tropomyosin 1)
- PSMG2 (proteasome assembly chaperone 2)
- ING5 (inhibitor of growth family member 5)
- SLC7A8 (solute carrier family 7 member 8)
- UBR5 (ubiquitin protein ligase E3 component n-recognin 5)
- TMEM70 (transmembrane protein 70)
- PTCD3 (pentatricopeptide repeat domain 3)
- GNAZ (G protein subunit alpha z)
- STXBP6 (syntaxin binding protein 6)
- VIM (vimentin)
- PITPNB (phosphatidylinositol transfer protein beta)
- STN1 (STN1 subunit of CST complex)
- C1orf122 (chromosome 1 open reading frame 122)
- HDAC2 (histone deacetylase 2)
- PCNX4 (pecanex 4)
- TUSC1 (tumor suppressor candidate 1)
- ALDH4A1 (aldehyde dehydrogenase 4 family member A1)
- RPL38 (ribosomal protein L38)
- B4GAT1 (beta-1,4-glucuronyltransferase 1)
- CHCHD2 (coiled-coil-helix-coiled-coil-helix domain containing 2)
- TRMT10C (tRNA methyltransferase 10C, mitochondrial RNase P subunit)
- ATXN1L (ataxin 1 like)
- BCCIP (BRCA2 and CDKN1A interacting protein)
- THUMPD3 (THUMP domain 3 tRNA guanosine methyltransferase)
- MTHFD2 (methylenetetrahydrofolate dehydrogenase (NADP+ dependent) 2, methenyltetrahydrofolate cyclohydrolase)
- RNASE1 (ribonuclease A family member 1, pancreatic)
- RPS27A (ribosomal protein S27a)
- CKLF-CMTM1 (CKLF-CMTM1 readthrough)
- TXNDC12 (thioredoxin domain containing 12)
- TARDBP (TAR DNA binding protein)
- AP5S1 (adaptor related protein complex 5 subunit sigma 1)
- RRP8 (ribosomal RNA processing 8)
- LTV1 (LTV1 ribosome biogenesis factor)
- CSNK2A2 (casein kinase 2 alpha 2)
- NPM1 (nucleophosmin 1)
- RAB24 (RAB24, member RAS oncogene family)
- POLR2B (RNA polymerase II subunit B)
- MAPK8IP1 (mitogen-activated protein kinase 8 interacting protein 1)
- SLC61A1 (solute carrier family 61 member 1)
- ITM2B (integral membrane protein 2B)
- CRMP1 (collapsin response mediator protein 1)
- SCLY (selenocysteine lyase)
- CSE1L (chromosome segregation 1 like)
- RAB8B (RAB8B, member RAS oncogene family)
- COA3 (cytochrome c oxidase assembly factor 3)
- NME7 (NME/NM23 family member 7)
- PLAU (plasminogen activator, urokinase)
- CFH (complement factor H)
- RPLP0 (ribosomal protein lateral stalk subunit P0)
- RPL27 (ribosomal protein L27)
- BOLA2B (bolA family member 2B)
- RPL10A (ribosomal protein L10a)
- RPL7 (ribosomal protein L7)
- CCN2 (cellular communication network factor 2)
- STMN1 (stathmin 1)
- WHR1 (winged helix repair factor 1)
- KNSTRN (kinetochore localized astrin (SPAG5) binding protein)
- CHORDC1 (cysteine and histidine rich domain containing 1)
- MRPL43 (mitochondrial ribosomal protein L43)

Link: https://pubchem.ncbi.nlm.nih.gov/compound/3288900
